Organism: Homo sapiens
Source: BioGRID ORCS
Library: Avana (CRISPRn, knockout, Cas9)
Format: Pool, negative selection
Genes scored: 17670
Analysis: CERES
Hit criterion: Score.2 (FDR) < 0.05
Study: Meyers RM (2017), PMID 29083409

Hits (1416):
TBC1D3C, SNRNP200, WEE1, RPS11, PCNA, PSMD14, ANAPC11, RUVBL1, POLR3A, MASTL, RPP21, PRPF8, POLR2L, SRSF3, MED11, DTL, DTYMK, RAN, EIF2S1, KIF11, PSMD7, YRDC, CENPW, TARS1, SF3B5,
PAFAH1B1, ATP6V0C, CIAO3, POLR1C, ANKLE2, VCP, CDC45, POLR3K, RPL12, RPS29, RSL24D1, POLR2A, PRPF19, RPS20, RACK1, GINS2, EEF2, RPL37, RPA1, PPWD1, EIF3A, LRR1, POLE2, ESPL1, RPLP0,
CHAF1B, SS18L2, PSMA1, RPL9, PSMB5, PRKRA, FARSB, SARS1, SF3A1, TUBGCP2, CDC123, DDB1, SF3B4, AARS1, DONSON, SMU1, CCT3, SEC13, NUP93, TAF6, TINF2, MMS22L, ORC6, PSMA3, NCBP2,
CDC27, PSMB6, PSMB3, PSMA6, RBM22, LUC7L3, ATP6V1B2, POLR2J, TRNT1, DDX47, RRP12, NEDD1, SF1, LSM2, EXOSC4, PRELID1, PSMB4, DUT, XAB2, NIP7, SNRPF, PCBP2, KPNB1, SF3A2, RPL8,
YJU2, UTP15, COPB1, GEMIN5, DNAJC17, RPL18, PDRG1, PMF1, UTP4, RPL4, RAD21, DHX37, INTS11, TNPO3, RPL23, YARS1, RRM2, ELP5, NUF2, PUF60, BUB3, XRN2, MTBP, ATP6V0B, NEDD8,
RRM1, GSPT1, RPL27, BIRC5, XRCC6, POLE, PRPF6, DDX49, RACGAP1, EIF2B3, PLK1, RFC2, SRSF2, SNW1, NUS1, TIMELESS, SNRPB, SNRPE, TRRAP, PSMA2, GTF2B, ELL, RPL37A, MED30, HSPE1,
HSPA9, DDX56, RNPC3, COPS6, RPS16, SPC25, ETF1, SMG6, NOP2, PELP1, GUK1, ECT2, PWP2, CDC20, VPS25, PSMA5, SUPT5H, RPL7, CUL2, WDR43, MCM5, EIF3CL, CDC40, CRCP, RPS14,
NOP58, POLR2D, SNRPD1, DDX41, MAK16, POLR2I, POP5, SRBD1, CDCA8, CDC23, CHCHD4, KARS1, INTS3, WDR82, PRPF31, RPL35, RPS24, HAUS5, RBM8A, BUD23, CDK7, SAP30BP, POLR2C, CENPK, POLR3B,
CPSF1, TICRR, KIN, TXNL4A, SBDS, CCT4, NFS1, CENPN, AURKB, COPA, RPS6, RPL10A, MCM7, HAUS1, COPE, GINS1, PSMB2, RPS12, PHF5A, DBR1, ANAPC2, SRSF7, DHX8, CLP1, YKT6,
GPN1, ZMAT2, LTO1, PSMA7, TOP3A, RPL5, SDE2, TCP1, CRNKL1, SF3B3, RPS17, TAMM41, PSMD6, PFDN2, SUPV3L1, TBC1D3H, RUVBL2, MTREX, RPAP1, POLR2E, DHDDS, LYRM4, MED9, WBP11, CDC16,
SFPQ, PRPF38B, CDT1, EXOSC8, PRC1, UBA2, EIF3M, CDC6, RPL3, HNRNPK, ALG11, TAF1C, REV3L, FBXO5, OSGEP, RBM39, WDR12, WNK1, EIF5, SMC2, POLR3H, SUPT6H, SNRNP25, POLR2B, TRAPPC4,
SNAPC1, GTPBP4, XPO1, CKAP5, GPN3, UBA3, CCNA2, PSMA4, CDC5L, PSMC3, ARL2, TRMT112, SPC24, ERH, RPL11, PDCD11, SNRPA1, CDK1, ISCU, QARS1, RNGTT, CHMP6, PSMD1, TSR1, ECD,
ATP6V1A, EIF3E, NOC3L, PABPC1, TANGO6, TUBB, RPL13, WDR5, CHAF1A, WDR75, POLD3, TRAPPC1, SMC3, POLR1B, EIF3I, KANSL3, NSA2, CNOT3, NAA15, TRAIP, RPS19, RPAIN, NCAPG, MAD2L2, COPB2,
UBTF, U2AF2, NIFK, TBCB, UBL5, DPAGT1, SYS1, MMS19, SNAPC5, RPL38, RPP40, DDX11, TOP2A, SNRNP70, DDX55, CHMP2A, DYNLRB1, MED8, ATP6V1F, CDC42, PRIM1, SMN2, HNRNPH1, DAD1, SENP6,
CPSF4, PRPF38A, UTP20, INTS9, ALDOA, RPL32, RPS25, NCAPD2, SKP2, FOXD4, SACM1L, SNRPG, GTF2A2, URB1, RAE1, TMED7, RPSA, FMC1-LUC7L2, MCM4, SMARCB1, VARS1, IARS2, PCF11, SLU7, WDR18,
CACTIN, EIF1AD, EIF3B, POLR3F, NOP10, CIAO2B, CHMP4B, RPL7A, TOMM22, TONSL, SF3B1, PSMC6, PMPCA, RPS2, SAE1, TRAPPC3, PSMD3, GPN2, CTCF, MAGOH, INTS5, PREB, UPF1, AURKA, NOL10,
TFDP1, PSMD11, FAU, RPL24, ZPR1, RMP64, GNL3, H3C15, EIF3D, LSM8, GTF2A1, NDC80, SRSF11, RPP30, EXOSC6, SMG1, PPP1R8, TSEN54, SMG5, PHB1, RPA3, MED6, THOC7, PMPCB, CHD4,
PAM16, NUTF2, BUD31, PCBP1, RABGGTA, ACTL6A, INCENP, SLC7A6OS, SSRP1, WDR55, NOL9, CCDC174, RBBP5, SNRPC, RPL14, RPL15, ELP6, MRPL57, SNRPD2, NOP56, TXN, BYSL, RPS15A, SART1, BRD4,
EIF3G, FCF1, NLE1, RPS28, BANF1, SRP54, RPA2, CFAP298, HNRNPC, MARS1, NUDT21, MED17, GRPEL1, H2BC13, RPL19, LSM7, NUP133, ZNHIT2, RCC1, NELFB, COPS5, POLR2K, PTPN23, COPS3, RPL26,
TICAM2, EEF1A1, TRAPPC5, IMP3, NRDE2, CHERP, SNIP1, PSMD13, NFYC, ISY1, SLC2A1, THOC1, BORA, ELOB, DARS1, MED7, BMS1, ARCN1, NARS1, CHEK1, PTPA, UTP3, EXOSC2, HMGN2, NUP205,
DDX27, DMAP1, HAUS6, WDR74, NOTCH2NLA, POLR1A, EIF4A3, RPL27A, WDHD1, POLR2G, GGTLC2, PSMD4, SEC61A1, CMTR1, INTS4, SPCS3, RPF2, EEF1B2, RPS3, DDX23, UFD1, NXF1, RBM25, FSAF1, TUT1,
CLTC, HARS1, PAK1IP1, TRIAP1, KRABD5, BCLAF1, MIS18A, SMC4, SNRNP35, TAF5, IK, NAT10, GTF2F2, BRIX1, KAT8, MIS18BP1, NOL6, CLNS1A, CDK9, USP5, MST1, RAD51, CDAN1, INTS1, TADA3,
CCT6A, EXOSC5, NOP16, EIF2B5, CSE1L, FBL, CCT5, MED22, CHMP5, ZNF830, RSL1D1, VIRMA, SUPT16H, SBNO1, PCID2, NUP214, KIF14, SYMPK, AQP7, DYNC1H1, PFDN1, RPS8, NCBP1, RPS13, CSTF1,
POLR1F, TFRC, USP36, DHX15, ZBTB35, TBCC, SNAPC2, COG2, SYF2, RPS9, OR4F4, MRPS21, ACTR10, METTL16, DDX54, PPP1R11, RPL31, NVL, EIF2B2, SSU72, MED4, CWC22, EBNA1BP2, SNRNP27, SGO1,
UBE2M, VPS51, YJU2B, RPS15, SEM1, ANAPC4, CENATAC, LONP1, MCM2, UBAP1, MEPCE, BRF2, LETM1, TPX2, SFSWAP, PGD, POLD2, STX5, KIF18A, SF3A3, EXOSC7, CUL1, SNU13, PPP2R1A, WDR3,
EIF2B1, EXOSC3, THAP1, BOP1, PHB2, HEATR1, GPS1, H2BC11, AIRIM, PLK4, PSMB7, KAT5, IMP4, ATP2A2, EPRS1, SNAPC3, TFB2M, EFTUD2, NAE1, CCNH, EIF5A, TIMM44, TOMM40, RFC3, IPO13,
PRPF3, CDC73, AP2S1, PSMD2, CCT8, PSMB1, PSMC5, IFITM3, DOHH, POLR2F, GNL2, ANAPC1, KRI1, KCMF1, PLRG1, EIF4E, H2AC8, MAT2A, GINS4, DNAJC9, CSNK2B, UBR4, HYPK, CARS1, NUP88,
SDHD, ANAPC15, SRSF1, SNRPD3, NMD3, TARDBP, NSMCE3, SMNDC1, STRAP, LSM4, GEMIN6, SRSF10, TUBGCP3, MRPL33, CTDP1, RPL36, HSPA5, PNO1, KTI12, POLA2, ELAC2, YAE1, PSMG4, TBL3, RPLP2,
HAUS4, DDX10, USP8, CWF19L2, ORC1, SCFD1, ESF1, UPF2, WARS1, TRAPPC8, MNAT1, DSN1, HECTD1, UQCRH, ZMAT5, HSPD1, CCDC86, BANP, PDAP1, SLC7A5, SHQ1, IARS1, ARMC7, RPL17, TTC27,
BUB1B, RRP15, BRF1, CDC7, PAXBP1, MRPL21, MED21, NSF, EPC2, RIOK2, PPP1R12A, LSM3, MFAP1, TFIP11, HINFP, PRRC2A, TAF7, TTK, CCT2, MVD, DDX18, RPS5, RABGGTB, DDX42, FIP1L1,
POP1, GMPS, CPSF2, CEP43, RPS27A, NUCLEOLIN, PPIL1, IPO7, TRAPPC11, EIF4A1, TUBG1, SRRM1, TERF2, NOB1, SIN3A, GINS3, LTV1, RPN1, MCM3AP, HYOU1, RSRC2, ZNF492, NDUFS5, ISG20L2, GTF3A,
PPP2CA, PPP1R10, VHL, ST20-MTHFS, IFITM2, PPA1, RPAP2, 729574, TIMM13, DDX24, TAF10, TPT1, NUP85, NACA, NOC4L, PPP1R2, GTF2E1, GAPDH, POLR1E, PRPF4, COPZ1, FDPS, NUDT4, DBF4, ROMO1,
RPS7, PELO, NCAPG2, RBM17, NCAPH, ZBTB11, GOSR2, NHLRC2, MYC, CMPK1, LCE1C, MSTO1, RBM19, MARS2, ABCE1, YARS2, ERVW-1, DDX5, RAD51D, SPOUT1, COX7C, CLSPN, NUP43, INTS6, NRF1,
SFR1, HAUS3, PI4KA, CHMP3, TMED2, PSMC2, PPP6C, GTF2E2, CIAPIN1, RIOK1, TUBGCP5, LENG8, HMGCS1, ATF4, TBCD, MZT1, PPP1R15B, COPS8, ALYREF, RPS3A, RANBP2, DPH3, PPP1R7, MIB1, RHOQ,
LSM6, ATP5MF, INTS7, OR1D2, MTOR, YEATS4, EIF4B, DDX51, NOL8, PPIE, PPIL4, CEP192, FAM86B1, NUP54, RPL23A, KRT17, LARS2, COPG1, PPAT, SF3B2, TAF8, KRR1, TSEN2, MYBBP1A, YPEL5,
MED18, PNPT1, KANSL2, POLR3C, ANAPC13, KIF23, DHX33, PGAM1, TBC1D3B, ZC3H8, SNRNP40, DICER1, PSMG3, AKIRIN2, ARGFX, SKP1, RNPS1, ZC3H18, GOLGA8K, NCAPD3, PAF1, TPR, DCAF6, GARS1, ACTR8,
ATP1A1, CDCA5, VMP1, TUBGCP4, VPS28, RPS18, PGS1, SRP72, TMX2, RRS1, CIAO1, RPL18A, CSTF3, ALG2, MED1, PDCD2, TUBGCP6, MED26, ELP1, SKA3, ARIH1, PSME1, RBBP8, MAD2L1, TOMM20,
PPP4C, NHP2, URI1, PSMD12, SUMO2, CPSF3, RBAK-RBAKDN, ADSS2, MDN1, EXOSC10, GBF1, DPH6, RPE, NFYB, NOP14, UQCRC2, CDK11A, ILF2, CRIPT, ANKRD20A2P, SRP14, TERF1, GMPPB, RPL36AL, U2SURP,
SEC61G, RPN2, MPHOSPH10, PPAN, WDR70, MRTO4, TRPM7, NDE1, TOP1, KBTBD2, IPO11, TGS1, RBM48, AP2M1, LSG1, PRPF40A, CHCHD1, HSD17B12, NPAT, RPS27, RRN3, THOC5, YBX1, VPS41, RBMXL1,
EP400, DCTN6, NELFA, PDCD6, TNNT2, MRPL39, VPS54, NCKAP1, WDR7, THOC3, NRBP1, EIF2S2, GNAQ, CDC26, SEH1L, XPO5, ATP6V1D, NDUFA8, ELOA3BP, WTAP, PABPN1, PES1, POLD1, UFM1, SRP68,
CEP85, RNMT, SF3B6, DIS3, RANGAP1, CYCS, TIMM23, LARS1, UBC, AFG2A, NBPF3, FLII, CEP131, NSL1, PFDN5, CNIH4, AHCTF1, ALG1, TEX10, NPIPA1, NOS1AP, PSMC4, ADSL, RPS23, SOD2,
ATP6V1E1, SMARCE1, PLA2G10, KRTAP4-2, EIF6, RTF2, EMC3, DNAAF10, NOL12, TSG101, SPCS2, ZNF468, MOK, SRP19, WDR88, ESS2, STX18, PIK3C3, TEPSIN, CTR9, USPL1, SURF6, ZNHIT6, RPAP3, LYPD2,
TMA16, IRS2, MRPL27, CAPZB, CCNK, CHMP1A, RFC5, GTF2H4, BUD13, RCL1, FNTB, RCOR1, SASS6, OTOP1, FAM133B, PFAS, ELP3, FOXA2, RFFL, TTC1, DCTN5, PPRC1, YEATS2, PSMC1, HJURP,
CCP110, LSM11, BRD1, SOD1, COG6, EIF3F, U2AF1, MRPL10, KLHL11, AARS2, POLR3D, MRPL38, SPATA31A6, CDK2, MRPS16, ZDHHC7, TIPIN, STAT5A, TMEM127, ICE1, ACTR2, SETD1A, POT1, STIMATE-MUSTN1, RTF1,
RFC1, H2BC4, RRP7A, NMT1, OR11H1, HDAC3, RUMY2, CIAO2A, HLA-C, ALG14, MTRNR2L8, EWSR1, RAC3, COPS2, ATRIP, CEBPZ, UTP11, WDR77, EIF2B4, CPNE7, INS, C16orf86, FAM25G, PALM2AKAP2, GSTT2B,
RPTOR, CENPT, POLR2H, QRSL1, MRPL43, GPR17, XRN1, RARS2, CFDP1, MRPL54, MRGBP, KNL1, H1-4, TIMCC, EIF4G1, WDR24, TBC1D29P, RBM28, MRPL50, PHAX, UBE2I, WDR46, PNKP, TSPYL5, HCRTR1,
ACTR6, NPLOC4, RPL6, COX5A, VMA22, H3-3A, AAMP, COX5B, PWP1, RPS21, KRTAP5-7, DCLRE1B, ARGLU1, UBQLN4, ZNG1C, GTF2H2C, OR7A17, ACO2, TUBB8, H3C13, RBM14, CENPH, DYNC1I2, PARS2, SPDL1,
DNM1L, URB2, TEKT2, WDR54, ILF3, ATP5F1E, PPP1CB, DENR, HMGA1, SEPHS2, ZNF559, TARS2, TIMM10, COQ4, STON1-GTF2A1L, CENPA, RAB10, PFDN6, SRRT, DNAJC8, CCDC137, TCOF1, ORC4, BTBD9, SUGP1,
ING3, UTP25, TMEM97, PPME1, YY1, GGPS1, RNF20, PRPF18, EMC1, SLC25A3, RBM42, MRPL45, RNF4, UQCRB, HLA-G, EXOC5, KRT10, ZNG1B, TAF1B, MRPL51, MRPS23, NFKBIE, NUP155, METTL3, MRPS7,
NCAPH2, GNB1L, CLTB, CRACD, NPEPPS, ODAD1, RPP14, EXOC3, NXT1, CPAMD8, VPS13D, RPP38, INO80, SULT6B1, ANKRD11, GPR137, IDI2, TMEM240, ERCC3, LRPPRC, PROCA1, RNF26, ARL4D, RPF1, RBBP4,
MED10, COG4, JAZF1, NPC1L1, SON, NAA25, ANAPC5, PTAR1, DHPS, DPF2, H2BC14, USP39, CDIPT, TLN1, AHCY, SARNP, SDC1, HAUS8, PRMT1, MIS12, PSAT1, SOX2, LSM10, SGF29, CHMP7,
UBE2L3, C19orf53, SDAD1, ZNF254, MCMBP, SPACA7, IMPDH2, SAP18, INTS15, IL24, NAMPT, LRRC37B, PRMT5, MRPL15, ERCC2, PIGH, RAB4A, RPL17-C18orf32, GALP, RPLP1, SINHCAF, CPSF6, PIP5K1A, GTF2H1, SNRNP48,
FOXD3, TUBA1C, TREML2, GTF3C1, CHCHD2, AFG2B, MRPL49, RPL28, HGS, ZNF676, COL4A1, TWF1, EMC7, COX15, CHTF8, DDX19A, SEC16A, AQR, EIF3H, ARID1A, ZNF407, FEN1, CTNNBIP1, ZNF284, PRAMEF17,
DCTN4, CNOT1, CINP, VPS18, MAP3K20, ABHD17A, ATP6V1G1, NELFE, MLST8, MMP17, ZNRD2, MRPL53, ERAL1, SLC35G6, PSMD8, POU5F1B, BET1, XRCC3, CRLS1, OSTC, MGAT1, NOCT, DGCR8, FARSA, CCDC106,
BRMS1, SPMIP3, OVCA2, ZNF253, KRTAP10-1, DHX9, MAU2, MED31, MRPS34, FAM32A, HAMP, GOLGA6D, CDC37, MVK, MOCS3, UTP23, SLC39A7, LRP1, RGPD6, HOMER3, RINT1, POTEG, IFT70A, ABHD11, MRPL34,
BIRC6, GPR68, DHODH, MTPAP, DHFR, UCN, ZFP57, POLR3E, SMAD6, CTNNBL1, EEF2KMT, SMG7, INTS14, NSRP1, ZNF133, MRPL14, SNUPN, DR1, ANKRD54, PI4KB, HSD11B2, OR10C1, OR1E2, FPGS, KMT2D,
CLDN6, PPIAL4D, DIMT1, DHX16, CASC3, TEN1, NOLC1, TMEM258, RTTN, SLC7A8, COG3, TAF2, DFFB, YPEL1, LTB4R, CYP4F11

Screen: Cell-essential genes in COR-L47
To identify gene hits at an FDR < 0.05, ORCS estimated FDRs for the CERES Avana dataset using customized gold-standard positive and negative sets of genes. The custom positive set included genes essential in at least 90% of cell lines in both the CERES Avana dataset (PMID:29083409) and the 10 lines included in Bertomeu et al. (PMID:29038160). The custom negative set included genes essential in zero cell lines from one of the two datasets and in <=10% of the other dataset.
Cells: COR-L47 (Lung Cancer Cell Line)
Setup: Timecourse, 21 Days
Phenotype: cell proliferation
